# Nr1i3 hNR1I3 KI (in mNR1I3-/- background) mouse GSE40120 sample 3068

Organism: Mus musculus
Source: Enrichr library Gene Perturbations from GEO
Set type: genes differentially expressed after knockdown, knockout, mutation or overexpression of the named gene
Resource: http://www.ncbi.nlm.nih.gov/geo/

Up-regulated or higher (315):
0610005C13Rik, 1200015M12Rik, 1200016E24RIK, 3930401B19Rik, 4930571B16Rik, Aass, Abca8a, Abcc6, Abcd2, Abhd1, Ablim1, Acsl4, Actc1, Adi1, Adss1, Agl, Ahctf1, AI842136, Ak4, Akr1c13, Akr1c14, Alcam, Aldh1b1, Angptl8, Ap4s1,
Apcs, Apoa4, Aqp4, Arhgap5, Arhgap6, Asic5, Atad2b, Atp11a, B230354O11Rik, B3galnt1, BC018473, BC023105, BC089597, Bcl6, Bhlhe40, Btg2, Cacybp, Cbfb, Ccl9, Ccn2, Ccnb1ip1, Cd207, Cd5, Cdh1, Ces1d,
Ces1f, Ces1g, Cfap20, Cfh, Cfhr2, Chac2, Cnbp, Cnep1r1, Cox20, Cryl1, Cstf2t, Ctf1, Cth, Ctse, Ctsf, Cyp2b10, Cyp2b13, Cyp2c38, Cyp2c39, Cyp3a13, Cyp4a10, Cyp4a14, D030029J20Rik, D8Wsu26e, Dact1,
Dbt, Ddx17, Defa24, Derl3, Dhx15, Dido1, Dipk2a, Dnajb9, Dnajc7, Dnase2a, Dop1b, Dpyd, Dsp, Dstn, Dusp1, Dusp6, Dynll1, E430024C06RIK, Eef1a2, Eef1e1, Ell2, Enam, Enpep, Erdr1x, Ero1a,
Esm1, F11r, Fahd1, Fam234b, Fam32a, Fastkd1, Figla, Fmr1nb, Gabpa, Gabrb1, Gas2, Gclc, Gcsh, Gdpd3, Gga2, Gm12669, Gm13363, Gm19579, Gm2710, Gm3579, Gm4354, Gm6788, Gm7334, Gm7536, Gpat4,
Gpr155, Grem2, Gt(ROSA)26Sor, Gtpbp4, H2-Aa, H2-Eb1, H4c2, H4c3, Hamp, Hamp2, Herpud1, Higd1c, Hmgn2-ps1, Hnmt, Hnrnpr, Hs6st3, Hsd3b2, Hsp90aa1, Hsp90b1, Hspa4l, Hspb1, Hspe1, Hsph1, Iah1, Id1,
Ifi202b, Igtp, Inmt, Insig2, Itih3, Ivns1abp, Kank2, Kat6a, Kdm2b, Kmt2e, Krt8, Ktn1, L3hypdh, Leng1, Lgals4, LOC100048499, Lrrc58, Lyplal1, Lyrm2, Malat1, Man2a1, Map2k6, Gck, Marco, Mgst3,
Mmd2, Mocs1, Moxd1, Mpo, Mrpl50, Mt3, Mtfp1, Mtrr, Nat8, Ndufv1, Nmrk1, Nnt, Noazfp, Noct, Nolc1, Nr0b2, Nrep, Nrg4, Nrp1, Nucb2, Nudt19, Nup153, Nup160, Obp2a, Ocel1,
Odc1, Oga, Onecut1, Id3, Otud7b, P2ry1, Pacrgl, Paics, Paip2, Parp16, Pdcd4, Pde12, Pex26, Pex39, Pigr, Pisd-ps3, Pla2g6, Plekhb1, Pm20d1, Polg2, Polr2h, Pop4, Ppif, Prg4, Pkd2,
Prmt2ip, Prps1l3, Psph, Pus7, Qpct, Ranbp2, Rbmxl1, Rcsd1, Ren1, Rev1, Rgs4, Rgs5, Rhoj, Rida, Rlf, Rnf103, Rpl13a, Rpl31, Rrs1, Rtn4, S100a8, S100a9, S1pr5, Samd8, Sds,
Scpep1, Sdc1, Sdf2l1, Sdsl, Sec14l4, Serpina1b, Serpina3m, Serpina6, Sfxn1, Slc16a7, Slc25a51, Slc3a1, Slc45a3, Slc7a2, Smad7, Smim10l1, Snhg8, Snrpd1, Snx17, Xdh, Sptssa, Srebf1, Ssbp3, Stard7, Strn3,
Sult1d1, Tagln, Tardbp, Tcim, Tent5c, Tfam, Tfb2m, Timm10, Tk1, Tmem150a, Tmem60, Tmt1a2, Tob1, Tob2, Tra2b, Tsc22d3, Tspan12, Tstd1, Tuba1b, Tuba4a, Txlng, Ubc, Ugt2b37, Upp2, Uty,
Wbp11, Wdr82, Wfdc2, Xbp1, Xlr3b, Zbtb18, Zbtb20, Zfhx4, Zfp275, Zfp386, Zfp868, Zfp871, Zfp960, Zpr1, Zranb2

Down-regulated or lower (285):
Lyz1, Mup10, Fdft1, Lyz2, Il1r1, Hsd17b2, Inhbe, 2700079J08Rik, Bst2, Rdh9, BC021614, Mocos, Gbp6, Cyp2c50, Mt2, H2bc27, Mdk, GM3601, Elmo3, Cyp2c55, Srgap1, Tex52, Rhbg, Plac8, Fam114a1,
Ly6d, Uck1, Asic2, Sec23b, Irs2, Arhgef10, Dct, Fgf21, Mmd, Slc4a4, Sqle, Gmppb, Fcer1g, Vipr1, Saa4, Cd163, Hnrnpl, Dedd2, Pex19, Eci2, Ppp1r3c, Fabp5, Xylt2, Lair1, Cfp,
Tmco6, Cyp4a12a, Sel1l3, Mgmt, Orm3, Pdcd1, Rab30, Mcts2, Ca5a, Gpcpd1, Tm7sf2, Acaa1a, Spp2, Sec13, Rnd3, Agrp, Tnfaip3, Hopx, Dmgdh, Adgre1, Nr1d1, Clec4f, Gps1, Atf5, Ugt2b1,
Ccl6, LOC100504837, Zfp865, Plbd1, 1810055G02Rik, Hmox1, Sra1, Ces2c, Mvd, Fermt2, Hsd3b6, Mccc1, Eya2, Gas5, Ltbr, Cyp7b1, Irf1, Bax, Msh4, Bcat2, Pnpla7, Pla2g12b, Ldb3, Cyp2d9, Guk1,
Hmgcs1, Mettl27, Psmb9, 1810009A15Rik, BC094435, Kmo, Rrad, Smagp, Ttpa, Ikbke, Hsd17b7, Tns2, Tie1, Nfkbiz, Slco1a1, Fbln2, Mettl23, D2Ertd127e, Tspan7, Selenbp1, Ca1, Slc39a11, Pecam1, Myo9b, Ifi205,
Dcakd, Cxcl1, Tmem140, Ms4a6b, Alas2, Cldn14, Npr2, Mt1, Susd4, Saa3, Cyp2c37, Plekhb2, Fcna, Amhr2, Ly86, Icam1, Tmem121, Fbxo2, Arfgap1, Ugt2b38, Hsd17b12, Coro1b, Ccnk, Aadac, Thrsp,
Cela1, F11, Rps6kb2, Pla2g7, Rapgef4, Slc15a4, Ptprn, Nme7, Atrip, Lum, Slc39a4, Fabp2, Mup4, Oit3, Lgmn, Mrpl55, Mme, Ada, Hsd17b13, Inca1, Bdh1, Ldha, Mif4gd, Ppm1m, Tomm40l,
Ifi27l2a, Frg1, Bco1, C1qb, Apip, Ppp1r14a, Tbrg1, Fbxo21, Stab2, Fcgr2b, Lbp, Gstm2, Bhmt, Zfp30, Lhpp, Aadat, Rnf10, Slc25a25, Sec24d, Junb, Ino80b, Sgk2, Slc22a1, Elovl3, Mov10,
Adtrp, Ifit1, Ccdc25, Acnat2, Cd53, C1qc, Map7d1, Dgka, Ulk2, Cxcl14, Cyp8b1, Igk-V1, Chpf2, Dbp, Steap4, Cish, Lgals3bp, Rad51b, Pde4b, Mvk, Creld2, Rbks, Tmem97, Cd84, Msmo1,
Myom2, 6820431F20Rik, Hsd3b5, Usp18, Ifit3, Ginm1, Arpc5, Tnfaip8l1, Trim24, Tifa, Manf, Serpina3k, Atox1, Arl2bp, Cd300ld, Bsdc1, Nr1i3, Or13c7c, Cyp2c54, Slc6a20b, Hsd3b3, Serpine1, Sec31a, Tubb3, Tbcel,
Abcb4, Ulk1, Dio1, Glul, Acox3, Trib3, Pfn2, Amy1, Farp1, Ly6a, Cd5l, Vat1, Gstt1, Slc15a3, Lipg, Slc1a2, Folr2, Gnpda1, Farp2, Etfdh, H2-T24, Tyrobp, St6gal1, Taldo1, Stk25,
Srpx, Vsig4, Csrp3, Gne, Cyp2c68, Anxa5, Ca3, Cldn2, Gadd45g, Tmem214

Study: GSE40120
